# CPC014 HCC515 6H-hy-11004-10.0

Organism: Homo sapiens
Source: Enrichr library LINCS L1000 Chem Pert
Set type: genes differentially expressed after treatment with a drug or compound
Resource: https://clue.io/

Up-regulated or higher (40):
ADCY9, ANXA2P2, ARHGEF6, AVEN, BRD4, CALCRL, CASKIN2, CD81, CDH6, CRB1, DECR2, DEFB1, EDA2R, EYA2, FAM120A, GMFB, GNAT1, HTT, IDH3B, INF2, ING1, ITGA4, MEAK7, NPEPL1, NPHP4,
OR10J1, PKLR, PLXDC1, PLXNA1, PRX, RGS5, RPL18, RREB1, SIKE1, SLC22A1, SLC3A2, TM9SF2, TMED10, TRIM13, TRPV6

Down-regulated or lower (65):
AAK1, ABCA5, ABCA6, ACSBG1, AK2, ALX3, AMACR, ANKRA2, AQP1, ARHGAP28, ATP2C1, ATXN10, ATXN2L, AURKA, BHLHE40, BTBD7, C10orf95, CA4, CARMIL1, CCNB1, CCNF, CLDN7, CLN5, COLGALT2, CXCL2,
DCAF11, DDX18, DDX28, DSG2, DTNB, DYNLT3, EFCAB11, EIF1AX, EIF4B, EPAS1, ERAP1, FAM149B1, FPGS, GMPPA, GPD2, GPR65, HDAC6, IPO9, KAT8, KDELR2, KIF5C, NPRL3, NRIP3, PIGH, PRPF18,
SFN, SH3BP5, SMNDC1, SOS2, TFAP2A, ZNF783, ZNF787, ZNF79, ZNF862, ZNHIT2, ZNHIT3, ZNHIT6, ZSCAN12, ZSCAN16, ZYX
